CPC017 HEPG2 6H-l-733,060 hydrochloride-10.0
Homo sapiens, Enrichr library LINCS L1000 Chem Pert

Set type: genes differentially expressed after treatment with a drug or compound
Resource: https://clue.io/

Up-regulated or higher (61):
EHD2, GHRHR, GRK6, GNG5, PNLIPRP2, KLHL20, EPS8, GMNN, FNDC3A, NPBWR2, AMZ2, ITPK1, CAMLG, CD3E, OGFOD3, ST3GAL6, PYGL, CRYGC, LAMA1, ANO3, DUSP6, TAF1D, FLJ42627, HAB1, CLPX,
FASTKD1, GNAS, DLGAP4, NR2F6, IL13RA1, CASC3, FSD1, DNAJC9, HSPG2, CRYGB, IL16, MAN2B1, CRYGA, GAR1, CR2, JMJD7, ATF4, CAPN9, CHRDL1, APLNR, NAXD, DR1, CLCN7, GNB5, APC2,
BATF, FEZ2, LINC03124, ITGB3, ADH5, DSG2, RARB, GRIN1, ATP9A, PMP22, PMPCA

Down-regulated or lower (56):
- CAPN10 (calpain 10)
- CCDC92 (coiled-coil domain containing 92)
- ZNHIT3 (zinc finger HIT-type containing 3)
- DPY19L2P2 (DPY19L2 pseudogene 2)
- URI1 (URI1 prefoldin like chaperone)
- KXD1 (KxDL motif containing 1)
- ANKRA2 (ankyrin repeat family A member 2)
- FPGS (folylpolyglutamate synthase)
- ACTL7B (actin like 7B)
- ZNF787 (zinc finger protein 787)
- HDAC6 (histone deacetylase 6)
- CARMIL1 (capping protein regulator and myosin 1 linker 1)
- CACNB1 (calcium voltage-gated channel auxiliary subunit beta 1)
- DPM2 (dolichyl-phosphate mannosyltransferase subunit 2, regulatory)
- ZNHIT6 (zinc finger HIT-type containing 6)
- CALML4 (calmodulin like 4)
- COX7C (cytochrome c oxidase subunit 7C)
- CLPB (ClpB family mitochondrial disaggregase)
- BAHCC1 (BAH domain and coiled-coil containing 1)
- SLC19A4P (solute carrier family 19 member 4, pseudogene)
- EIF2S2 (eukaryotic translation initiation factor 2 subunit beta)
- CACYBP (calcyclin binding protein)
- CLDN7 (claudin 7)
- SH3BP5 (SH3 domain binding protein 5)
- CACNA1I (calcium voltage-gated channel subunit alpha1 I)
- IFNA2 (interferon alpha 2)
- ZNF79 (zinc finger protein 79)
- GRN (granulin precursor)
- ATP5MJ (ATP synthase membrane subunit j)
- CHD8 (chromodomain helicase DNA binding protein 8)
- CHPF2 (chondroitin polymerizing factor 2)
- LOC339290
- AKR1B1 (aldo-keto reductase family 1 member B)
- BCLAF1 (BCL2 associated transcription factor 1)
- DYNLT1 (dynein light chain Tctex-type 1)
- CHRNA4 (cholinergic receptor nicotinic alpha 4 subunit)
- CEP85 (centrosomal protein 85)
- ABCA5 (ATP binding cassette subfamily A member 5)
- DPP6 (dipeptidyl peptidase like 6)
- ABCA6 (ATP binding cassette subfamily A member 6)
- RAB11FIP2 (RAB11 family interacting protein 2)
- SPAG7 (sperm associated antigen 7)
- CD59 (CD59 molecule (CD59 blood group))
- ATXN7L1 (ataxin 7 like 1)
- ZNHIT2 (zinc finger HIT-type containing 2)
- CCL18 (C-C motif chemokine ligand 18)
- CIB2 (calcium and integrin binding family member 2)
- CATSPERG (catsper channel auxiliary subunit gamma)
- C2 (complement C2)
- UBE3C (ubiquitin protein ligase E3C)
- GYG2 (glycogenin 2)
- ATG3 (autophagy related 3)
- ASMTL (acetylserotonin O-methyltransferase like)
- ASMT (acetylserotonin O-methyltransferase)
- ZNF783 (zinc finger protein 783)
- TMEM161A (transmembrane protein 161A)
